CPC014 PC3 6H-t5212475-10.0
Homo sapiens, Enrichr library LINCS L1000 Chem Pert

Set type: genes differentially expressed after treatment with a drug or compound
Resource: https://clue.io/

Up-regulated or higher (87):
AAK1, AASS, ABCA4, ABR, ADH5, AK2, ALDOB, AMZ2, APOA1, APOBEC3G, APOE, ARHGAP33, ARID4B, ARIH1, ARL6IP1, ARMC1, AZGP1P1, BRD3OS, C1QA, C5, CDH3, CDHR1, CEP76, CEP97, CLDN15,
CPD, CRY2, CYP51A1, DDX28, DDX52, DGCR11, DICER1, DMTN, DMWD, DNTTIP2, EDA, EN1, EPOR, ERC2-IT1, ERG, ERLIN1, FOXC2, GINS3, GNAI3, GYS1, HEBP1, HOMER2, HSP90B1, HSPH1, IDUA,
IGF1R, IGHM, IL27RA, KRT12, LAP3, LMX1B, MCM3, MELK, NFATC3, NOTCH1, NOX4, NPTN, NR4A2, NRG1, PAX4, PAX8, PHGDH, PLCE1, PSMB5, PSMF1, PTK2B, PTMA, SLC14A2, SLC27A3, SMC1A,
SPDL1, SUB1, TBC1D1, TJAP1, TLCD3A, TMEM258, UBE2C, UNC93B1, WASHC3, ZKSCAN4, ZNF148, ZNF586

Down-regulated or lower (51):
ADK, AKAP1, AKR1C1, ALDH7A1, API5, ARHGAP25, ARHGAP33, ARHGEF7, ASB1, BLNK, BLOC1S1, BMP1, C2, CA4, CACNB1, CCDC33, CCPG1, CD27, CDC14B, CDKL5, CDKN2D, CLEC7A, CLPP, COPB2, CRB1,
CTTN, CYP2A7, DCP1A, DDX3X, DENR, EGFR, ENPP1, FBXW4P1, FGF18, FKBP4, FOXG1, GATA3, HDAC6, HESX1, HOXA10, JPT2, LOC644450, LPGAT1, MAPKAPK2, NRAS, OXCT1, PSME2, SLC5A6, SLITRK2, STAT5B,
TNFRSF4
